Ponatinib_NCI-H460
Homo sapiens, Harmonizome dataset Tahoe Therapeutics Tahoe 100M Perturbation Atlas

Ponatinib perturbation in NCI-H460 cell line (Tahoe Therapeutics)

Set type: drug perturbation
Association: gene-drug perturbation associations by differential expression of gene following drug perturbation
Measurement: gene expression by RNA-seq

Increased expression (100):
- HSP90B1 (heat shock protein 90 beta family member 1)
- CANX (calnexin)
- IGFBP3 (insulin like growth factor binding protein 3)
- DOCK4 (dedicator of cytokinesis 4)
- ZC3HAV1 (zinc finger CCCH-type containing, antiviral 1)
- GRAMD1B (GRAM domain containing 1B)
- LAMC1 (laminin subunit gamma 1)
- FN1 (fibronectin 1)
- PABPC1 (poly(A) binding protein cytoplasmic 1)
- SPTBN1 (spectrin beta, non-erythrocytic 1)
- DYNC1H1 (dynein cytoplasmic 1 heavy chain 1)
- LIMCH1 (LIM and calponin homology domains 1)
- ATP1B3 (ATPase Na+/K+ transporting subunit beta 3)
- NCOR2 (nuclear receptor corepressor 2)
- AGAP1 (ArfGAP with GTPase domain, ankyrin repeat and PH domain 1)
- CRIM1 (cysteine rich transmembrane BMP regulator 1)
- P4HB (prolyl 4-hydroxylase subunit beta)
- GAPDH (glyceraldehyde-3-phosphate dehydrogenase)
- EPHA4 (EPH receptor A4)
- CDH11 (cadherin 11)
- NHS (NHS actin remodeling regulator)
- LDHA (lactate dehydrogenase A)
- RPH3AL (rabphilin 3A like (without C2 domains))
- LAMA1 (laminin subunit alpha 1)
- FLNB (filamin B)
- TBXT (T-box transcription factor T)
- CTIF (cap binding complex dependent translation initiation factor)
- EEF2 (eukaryotic translation elongation factor 2)
- DGKD (diacylglycerol kinase delta)
- PYGL (glycogen phosphorylase L)
- HSPA5 (heat shock protein family A (Hsp70) member 5)
- PDGFA (platelet derived growth factor subunit A)
- GPRC5A (G protein-coupled receptor class C group 5 member A)
- ERO1A (endoplasmic reticulum oxidoreductase 1 alpha)
- ARHGEF10 (Rho guanine nucleotide exchange factor 10)
- HNRNPA1 (heterogeneous nuclear ribonucleoprotein A1)
- CTBP2 (C-terminal binding protein 2)
- FLNA (filamin A)
- SHANK2 (SH3 and multiple ankyrin repeat domains 2)
- CUL4A (cullin 4A)
- CALU (calumenin)
- PDIA4 (protein disulfide isomerase family A member 4)
- SLC2A13 (solute carrier family 2 member 13)
- CALR (calreticulin)
- SDK1 (sidekick cell adhesion molecule 1)
- MAML3 (mastermind like transcriptional coactivator 3)
- RPL13A (ribosomal protein L13a)
- GANAB (glucosidase II alpha subunit)
- ADGRD1 (adhesion G protein-coupled receptor D1)
- GFPT1 (glutamine--fructose-6-phosphate transaminase 1)
- ENO1 (enolase 1)
- SMOC1 (SPARC related modular calcium binding 1)
- EFNA5 (ephrin A5)
- PITPNC1 (phosphatidylinositol transfer protein cytoplasmic 1)
- EEF1G (eukaryotic translation elongation factor 1 gamma)
- STC2 (stanniocalcin 2)
- PTPN14 (protein tyrosine phosphatase non-receptor type 14)
- SLC2A3 (solute carrier family 2 member 3)
- NPAS2 (neuronal PAS domain protein 2)
- TPM3 (tropomyosin 3)
- NR4A1 (nuclear receptor subfamily 4 group A member 1)
- AHNAK (AHNAK nucleoprotein)
- EPRS1 (glutamyl-prolyl-tRNA synthetase 1)
- CD99 (CD99 molecule (Xg blood group))
- FAM13A (family with sequence similarity 13 member A)
- NR4A3 (nuclear receptor subfamily 4 group A member 3)
- HDAC4 (histone deacetylase 4)
- OGA (O-GlcNAcase)
- HSPA8 (heat shock protein family A (Hsp70) member 8)
- ARRDC3 (arrestin domain containing 3)
- CUL4B (cullin 4B)
- APP (amyloid beta precursor protein)
- MYH9 (myosin heavy chain 9)
- MTR (5-methyltetrahydrofolate-homocysteine methyltransferase)
- TNIP1 (TNFAIP3 interacting protein 1)
- MTHFD2 (methylenetetrahydrofolate dehydrogenase (NADP+ dependent) 2, methenyltetrahydrofolate cyclohydrolase)
- PRELID2 (PRELI domain containing 2)
- ABL1 (ABL proto-oncogene 1, non-receptor tyrosine kinase)
- MCL1 (MCL1 apoptosis regulator, BCL2 family member)
- BACE2 (beta-secretase 2)
- LAMB1 (laminin subunit beta 1)
- MAFK (MAF bZIP transcription factor K)
- DDIT4 (DNA damage inducible transcript 4)
- GALNT2 (polypeptide N-acetylgalactosaminyltransferase 2)
- CREB5 (cAMP responsive element binding protein 5)
- RPL6 (ribosomal protein L6)
- PRKAR1A (protein kinase cAMP-dependent type I regulatory subunit alpha)
- WWC1 (WW and C2 domain containing 1)
- MBNL2 (muscleblind like splicing regulator 2)
- NFIA (nuclear factor I A)
- SPTAN1 (spectrin alpha, non-erythrocytic 1)
- PCBP2 (poly(rC) binding protein 2)
- ARHGEF28 (Rho guanine nucleotide exchange factor 28)
- NBAS (NBAS subunit of NRZ tethering complex)
- HLA-B (major histocompatibility complex, class I, B)
- UBAP2L (ubiquitin associated protein 2 like)
- MKI67 (marker of proliferation Ki-67)
- AKAP13 (A-kinase anchoring protein 13)
- ANTXR1 (ANTXR cell adhesion molecule 1)
- AKT3 (AKT serine/threonine kinase 3)

Decreased expression (100):
- PDE4D (phosphodiesterase 4D)
- COL5A2 (collagen type V alpha 2 chain)
- CYP1B1 (cytochrome P450 family 1 subfamily B member 1)
- HSP90AA1 (heat shock protein 90 alpha family class A member 1)
- FTL (ferritin light chain)
- CD55 (CD55 molecule (Cromer blood group))
- CXCL8 (C-X-C motif chemokine ligand 8)
- COL8A1 (collagen type VIII alpha 1 chain)
- PTMA (prothymosin alpha)
- DPP10 (dipeptidyl peptidase like 10)
- PDLIM5 (PDZ and LIM domain 5)
- PLCB1 (phospholipase C beta 1)
- RPLP1 (ribosomal protein lateral stalk subunit P1)
- NAMPT (nicotinamide phosphoribosyltransferase)
- TXNRD1 (thioredoxin reductase 1)
- KYNU (kynureninase)
- PLEKHA5 (pleckstrin homology domain containing A5)
- FNDC3B (fibronectin type III domain containing 3B)
- RASSF8 (Ras association domain family member 8)
- PM20D1 (peptidase M20 domain containing 1)
- NEK7 (NIMA related kinase 7)
- RPS24 (ribosomal protein S24)
- SLC7A11 (solute carrier family 7 member 11)
- RPS6 (ribosomal protein S6)
- GBE1 (1,4-alpha-glucan branching enzyme 1)
- SERPINB2 (serpin family B member 2)
- ATP2B1 (ATPase plasma membrane Ca2+ transporting 1)
- P3H2 (prolyl 3-hydroxylase 2)
- PDE3A (phosphodiesterase 3A)
- MFF (mitochondrial fission factor)
- TMX4 (thioredoxin related transmembrane protein 4)
- AKR1C1 (aldo-keto reductase family 1 member C1)
- PSD3 (pleckstrin and Sec7 domain containing 3)
- TENM3 (teneurin transmembrane protein 3)
- RPL31 (ribosomal protein L31)
- RPS23 (ribosomal protein S23)
- IER3 (immediate early response 3)
- PKM (pyruvate kinase M1/2)
- NCOA7 (nuclear receptor coactivator 7)
- SLC7A2 (solute carrier family 7 member 2)
- NFE2L2 (NFE2 like bZIP transcription factor 2)
- LSAMP (limbic system associated membrane protein)
- TFPI (tissue factor pathway inhibitor)
- GNAS (GNAS complex locus)
- AGFG1 (ArfGAP with FG repeats 1)
- GDA (guanine deaminase)
- COL4A5 (collagen type IV alpha 5 chain)
- SOX4 (SRY-box transcription factor 4)
- TTC28 (tetratricopeptide repeat domain 28)
- INHBA (inhibin subunit beta A)
- IL6 (interleukin 6)
- IFIT3 (interferon induced protein with tetratricopeptide repeats 3)
- RTN4 (reticulon 4)
- NPM1 (nucleophosmin 1)
- LUC7L3 (LUC7 like 3 pre-mRNA splicing factor)
- PDE1A (phosphodiesterase 1A)
- RPLP0 (ribosomal protein lateral stalk subunit P0)
- TNPO1 (transportin 1)
- CADM2 (cell adhesion molecule 2)
- MAP7 (microtubule associated protein 7)
- SLC38A2 (solute carrier family 38 member 2)
- HSPD1 (heat shock protein family D (Hsp60) member 1)
- RBM39 (RNA binding motif protein 39)
- PTPN12 (protein tyrosine phosphatase non-receptor type 12)
- PNRC1 (proline rich nuclear receptor coactivator 1)
- RPL9 (ribosomal protein L9)
- RPL19 (ribosomal protein L19)
- SPAG9 (sperm associated antigen 9)
- YWHAZ (tyrosine 3-monooxygenase/tryptophan 5-monooxygenase activation protein zeta)
- MAP3K20 (mitogen-activated protein kinase kinase kinase 20)
- PRDX1 (peroxiredoxin 1)
- BZW1 (basic leucine zipper and W2 domains 1)
- EIF5B (eukaryotic translation initiation factor 5B)
- RPS19 (ribosomal protein S19)
- BTG1 (BTG anti-proliferation factor 1)
- TKT (transketolase)
- CCT4 (chaperonin containing TCP1 subunit 4)
- RPL34 (ribosomal protein L34)
- RPS17 (ribosomal protein S17)
- NALF1 (NALCN channel auxiliary factor 1)
- JMJD1C (jumonji domain containing 1C)
- PCDH15 (protocadherin related 15)
- AKR1C2 (aldo-keto reductase family 1 member C2)
- NRCAM (neuronal cell adhesion molecule)
- SH3KBP1 (SH3 domain containing kinase binding protein 1)
- RPL39 (ribosomal protein L39)
- ATAD1 (ATPase family AAA domain containing 1)
- MGST1 (microsomal glutathione S-transferase 1)
- WSB1 (WD repeat and SOCS box containing 1)
- ATRX (ATRX chromatin remodeler)
- NRG1 (neuregulin 1)
- TUBA1B (tubulin alpha 1b)
- DISP1 (dispatched RND transporter family member 1)
- RPS14 (ribosomal protein S14)
- PHLDB2 (pleckstrin homology like domain family B member 2)
- TXNIP (thioredoxin interacting protein)
- EPGN (epithelial mitogen)
- RPS20 (ribosomal protein S20)
- RBM25 (RNA binding motif protein 25)
- ANK3 (ankyrin 3)
